Organism: Rattus norvegicus
Source: Enrichr library DrugMatrix
Set type: genes differentially expressed in rat or human cells and tissues after a compound
Resource: https://ntp.niehs.nih.gov/drugmatrix/

Up-regulated or higher (357):
Rpl39 Lypla2 Wbp2 Tubb4b Uqcrc2 Bhlhe41 Calm2 Acta1 Col1a1 Lsp1 Pdk2 Ldhal1 Hipk1 Map3k12 Hspb6 Phb2 Smad5 Sec11a Ptgis Inha Arf5 Stmn1 Bckdhb Abcf1 Pi4ka
Srsf5 Cog2 Atp1b1 Pdk4 Rexo4 Mfap5 Anxa2 Ankrd9 H1f0 Baz1b Arid2 Actn2 Pyroxd2 Vamp5 Acaa2 S100a4 Cops4 Txn1 Podxl Idh3g Zfp36l2 Fxyd2 Nptxr Serf2 Plcg1
Abcc3 Plec Gclm Phlda3 Snx33 Bri3 Lamtor1 Fkbp1a Col4a1 Klf9 Gstp1 Id3 Psmc5 Ppp1cb Scn7a Acadvl Ifngr1 Adora3 Col2a1 Ccdc47 Vim Adprs Txnip Cd63 Csrp3
Lrp1 Pecam1 Trim72 Use1 Ndufa10l1 Hadh Coq10a Vps29 Selenop Col6a3 Tyrobp Psma1 Gda Sptbn1 Gdi2 Ltbp4 Mrpl17 Mat2b Dst Hrc Kat2b Pdlim3 Emc10 Eif2s1 Ptp4a3
Acad8 Sln Zeb1 Nedd8 Wdr83os Atp5mc2 Grpel1 Ndufs7 Puf60 Ehd2 Pmpca Sh3bgr Sparc Anxa1 Itpa Vps25 Mmrn2 Bsg Lmod2 Nfe2l2 Ap2m1 Usp2 Mdh2 Myh9 Amhr2
Gpc1 Mypn Pdlim1 Acads Dpp7 Clic2 Ppm1a Htra1 Araf Mtarc2 Hnrnpa1 Pmp22 Cdk1 Sae1 Snw1 Atp5mc1 Loxl1 Tuba1b Itgb1bp2 Atp5po Bst1 Slu7 Myadm Abcb6 Eif4ebp1
Acadm Ube2b Hip1 Tnfrsf12a Rapgef5 Dennd5a Dync1li2 Adam15 Pnp Alpk3 Alas1 Herpud1 Calm3 Ramp2 Timm23 Samm50 Hmgn1 Sox18 Rock2 Bag3 Ece1 Slc2a4 Tcea3 Ppp3ca Tle5
C18h18orf32 Ccdc80 Hnrnpm Lmcd1 Man2c1 Pdia3 Psme1 LOC120101643 Sf3b2 Acox1 Eif5 Tmem256 Tspan12 Itga7 Map2k1 Atf3 P4hb Canx Eln Cox14 Prdx1 Fh Atp5f1d C13h1orf115 C1qa
Adamts1 Zfp36l1 Nlgn2 Eif4a1 Atg16l1 C1qc Rtn1 Coq7 Dus1l Ubl4a Wls Pttg1ip Ssr2 Eva1b Gpx3 Cyb5b LOC100125365 Hprt1 Slc25a3 Rrad Ucp2 Aldh3a2 Tmem38a Tjp1 Sesn1
Inhbe Cfl1 Ctbs Rps15 Lzts2 Rbm10 Mrpl28 Mrps23 Dnajc9 Lig1 Arf4 Rnpep Clu Hmgb2 Plbd2 Higd2a Prkag1 Pcca Pfkm Ppp2ca Furin Sar1b Acadl Ndufb11 Bzw1
LOC690109 Clic5 Rarres2 Rraga Dsp Postn Ak3 Bpnt1 Cdc42 Tmem82 St3gal5 Gask1b Akr1a1 Col5a1 Ppp3r1 C19h1orf198 Decr1 Pcsk6 Tpm4 Tsc22d1 Xirp1 Pcolce Stat3 Ldhb Atp2b1
Cast Aifm1 Atp1b3 Pla2g5 Fhl1 Ankmy2 Gnb1 Gadd45a Ndufa5 Ets1 Jade1 Pitpnb Cpt1a Timp2 Slc16a1 Tcp1 Trim63 Tnni3k Grn Cpd Cdv3l1 Sorbs2 Glod5 Psmd2 Slc25a4
Tsc2 Adgre5 Tagln2 Ldb3 Srsf11 Lgals3 Fam76a Dusp7 Mrpl43 Rpl12 Chd4 Nedd4 Ppp1cc Shank3 Niban2 Npm1 Pola2 Tmem14c Sparcl1 Unc119 Rps8 Gpr21 Akr1b1 Prdx2 Cox6a2
Tie1 Nrep Ppp1ca Rps19 Ppa1 Dab2ip Lyve1 Trir Ndrg4 Ivd Pole4 Selenow Hspb8 Id1 Acta2 Arl1 Apoe Cavin3 Hspa8 Clk4 Hadhb Maged2 Fcgrt Psmb3 Nme1
Agrn Cspg4 Mmp14 Dcn Sdcbp Tubb5 Fth1

Down-regulated or lower (243):
Abi3bp Acot13 Acss2 Actr10 Acyp1 Adprhl1 Alas2 Aldh6a1 Alkbh3 Amfr Ankrd13c Arl6ip5 Arl8b Atp5f1c Atp5mc3 Atp5mf Bag1 Bmal1 Btbd1 C10h5orf15 C20h6orf136 Ca14 Casq2 Cav1 Cavin1
Ccdc141 Ccn2 Ccn3 Ccnd2 Ccni Cd74 Cdkn1a Chchd3 Chmp5 Chordc1 Chpt1 Churc1 Cidea Cisd1 Ckm Clpx Clta Cnn1 Col4a5 Cox17 Cox5a Cox7b Cox8b Cpt1b Crat
Cryab Crym Cs Cycs Dennd4c Depp1 Dhrs11 Dhrs7c Dstn Dusp3 Echs1 Eef1b2 Eef1g Eef2 Efr3a Egln1 Eif4e2 Enc1 Esd Etfb Ewsr1 Fabp4 Fam120a Fam162a Fblim1
Fbln5 Fhl2 Fitm1 Fundc1 G0s2 Gabarap Gja1 Guk1 Hand1 Hcfc1r1 Hibadh Hk1 Hmgb1 Hsbp1 Hspa5 Hspe1 Ibsp Idh3a Igfbp3 Immt Inpp5a Irf7 Itga8 Kank1 Kcna2
Kcnk3 Kiaa1191 Krcc1 Lamp1 Lamtor3 Ldaf1 Ldha LOC685548 Lrpprc Lrrc4b Ltap1 Lum Macrod1 Mef2a Mgat3 Micos10 Miga2 Mims1 Mlip Mpc1 Mrpl11 Mrpl16 Mrpl27 Mrpl3 Mrpl41
Mrpl45 Mrps16 Mrps28 Mrps35 Mrps7 Mtss1 Mtus1 Mtx2 Myadml2 Mybpc3 Myh11 Myl3 Mylk3 Nap1l4 Ndfip1 Ndufa3 Ndufaf8 Ndufb5 Ndufb7 Ndufb8 Ndufs2 Ndufs6 Ndufv2 Nexn Ngdn
Nme2 Nnt Nop10 Nptn Nudt3 Nudt4 Optn Pabir1 Pacc1 Pcbp1 Pde4dip Pdk1 Penk Pfdn5 Pgk1 Pkdcc Pklr Pln Plpp3 Popdc2 Ppif Ppp1r3c Prph Psenen Psmb4
Ptpn11 Pts Pxdn Pxmp2 Qki Rab3a Rab5if Rack1 Ran Rbis Retsat Rnps1 Rpl10 Rpl23 Rpl29 Rpl32 Rpl35a Rpl6 Rps10 Rps17 Rps3a Rps7-ps20 Rrp7a Sdhd Sert1
Slc35f5 Sms Snrnp27 Sod2 Son Sorbs1 Spink8 Sulf2 Sypl1 Tacr1 Tagln Tceal8 Tcf4 Tfrc Timm10 Timm21 Tjap1 Tmcc2 Tmem11 Tmem204 Tmem263 Tns1 Tob2 Tomm20 Tpm1
Trappc2l Tsc22d4 Uba3 Ube2g1 Ugp2 Uqcrh Usp47 Vdac2 Vdac3 Vegfa Vps51 Vtn Wdr1 Wsb2 Ybx1 Ybx3 Zc3h15-ps3 Zfp638

Gene list: Minoxidil-83 mg/kg in CMC-Rat-Heart-1d
